Gene set: BRD-K63068307_ZSTK-474_HS578T_24_h_3.33_um
Species: Homo sapiens
Database: Harmonizome dataset LINCS L1000 CMAP Signatures of Differentially Expressed Genes for Small Molecules
Set type: small molecule perturbation
Association: gene-small molecule associations by differential expression of gene following small molecule perturbation
Measurement: gene expression by L1000 assay

Increased expression (109):
1060P11.3 AHNAK2 ALDH5A1 AMPD3 ANKRD36B AREG ARID5B ASXL2 BCL11A CAMLG CCN2 CCNG2 CD14 CDKN1A CEACAM6 CHGB CHIC2 CHMP4A CRABP1 CXADR CYP4F3 DEPTOR DIAPH2 DKK1 DSP
DST DUSP6 EGR1 EGR3 F2R F2RL1 FAM8A1 FGF13 FOSB FOXO4 G0S2 GARRE1 GAS6 GLRX GRN GSE1 GSN GUSBP3 H2BC12 H2BC5 HBP1 HMGA2 HMGN4 HSD17B11 IGBP1
IL1B IRS2 ITGBL1 ITM2B JAG1 KIZ KLHL24 LAMC2 LDLR LETMD1 LGR4 LOC100272216 LXN MAGEA3 MFGE8 MIR22HG MTSS1 N4BP2L1 N4BP2L2 NCOA3 NFAT5 NOTCH2NLA NPIPB3 NR4A2 NT5E
OLFM4 PERP PGAP1 PLCB1 PNRC1 RPL31 RPS11 S100A12 SATB1 SCD5 SELENOP SEMA3C SERPINF1 SGK1 SLC38A2 SNHG32 SOX4 SPRY4 SULF1 SYNE3 TCF7L2 THBS1 TIMP3 TPP1 TRIB2
TXNIP VAT1 VCAN VPS13B VPS13C YPEL5 ZMIZ1 ZNF277 ZNF451

Decreased expression (87):
- ABCD3 (ATP binding cassette subfamily D member 3)
- AK4 (adenylate kinase 4)
- ASF1B (anti-silencing function 1B histone chaperone)
- ATAD2 (ATPase family AAA domain containing 2)
- ATP1B1 (ATPase Na+/K+ transporting subunit beta 1)
- BNIP3 (BCL2 interacting protein 3)
- CCND3 (cyclin D3)
- CDC25A (cell division cycle 25A)
- CDC42 (cell division cycle 42)
- CDC45 (cell division cycle 45)
- CDC6 (cell division cycle 6)
- CDK2 (cyclin dependent kinase 2)
- CENPU (centromere protein U)
- CYB5A (cytochrome b5 type A)
- DCK (deoxycytidine kinase)
- DDIT4 (DNA damage inducible transcript 4)
- DHCR24 (24-dehydrocholesterol reductase)
- DHFR (dihydrofolate reductase)
- DTL (denticleless E3 ubiquitin protein ligase adapter)
- EIF4EBP1 (eukaryotic translation initiation factor 4E binding protein 1)
- ELAVL1 (ELAV like RNA binding protein 1)
- ENO1 (enolase 1)
- EXO1 (exonuclease 1)
- FABP5 (fatty acid binding protein 5)
- FEN1 (flap structure-specific endonuclease 1)
- FIRRM (FIGNL1 interacting regulator of recombination and mitosis)
- GALE (UDP-galactose-4-epimerase)
- GDF15 (growth differentiation factor 15)
- GINS1 (GINS complex subunit 1)
- GINS2 (GINS complex subunit 2)
- GINS3 (GINS complex subunit 3)
- GOLM1 (golgi membrane protein 1)
- GSTM3 (glutathione S-transferase mu 3)
- HAT1 (histone acetyltransferase 1)
- ITPR1 (inositol 1,4,5-trisphosphate receptor type 1)
- LMNB1 (lamin B1)
- MCM10 (minichromosome maintenance 10 replication initiation factor)
- MCM2 (minichromosome maintenance complex component 2)
- MCM3 (minichromosome maintenance complex component 3)
- MCM4 (minichromosome maintenance complex component 4)
- MCM5 (minichromosome maintenance complex component 5)
- MCM6 (minichromosome maintenance complex component 6)
- MELK (maternal embryonic leucine zipper kinase)
- MLLT11 (MLLT11 transcription factor 7 cofactor)
- MYBL2 (MYB proto-oncogene like 2)
- NDC1 (NDC1 transmembrane nucleoporin)
- NET1 (neuroepithelial cell transforming 1)
- P3H2 (prolyl 3-hydroxylase 2)
- PBK (PDZ binding kinase)
- PCNA (proliferating cell nuclear antigen)
- PEX11A (peroxisomal biogenesis factor 11 alpha)
- PGC (progastricsin)
- PHGDH (phosphoglycerate dehydrogenase)
- PITX1 (paired like homeodomain 1)
- PLAC8 (placenta associated 8)
- PNP (purine nucleoside phosphorylase)
- POLA2 (DNA polymerase alpha 2, accessory subunit)
- POLE2 (DNA polymerase epsilon 2, accessory subunit)
- POLR3K (RNA polymerase III subunit K)
- PRDX1 (peroxiredoxin 1)
- PSAT1 (phosphoserine aminotransferase 1)
- PSMC3IP (PSMC3 interacting protein)
- RAD51 (RAD51 recombinase)
- RANBP1 (RAN binding protein 1)
- RFC2 (replication factor C subunit 2)
- RFC3 (replication factor C subunit 3)
- RFC4 (replication factor C subunit 4)
- RGS1 (regulator of G protein signaling 1)
- RNASEH2A (ribonuclease H2 subunit A)
- RPN2 (ribophorin II)
- RRM1 (ribonucleotide reductase catalytic subunit M1)
- RRM2 (ribonucleotide reductase regulatory subunit M2)
- SEL1L3 (SEL1L family member 3)
- SHCBP1 (SHC binding and spindle associated 1)
- SHMT2 (serine hydroxymethyltransferase 2)
- SLC16A3 (solute carrier family 16 member 3)
- SLPI (secretory leukocyte peptidase inhibitor)
- SNRNP25 (small nuclear ribonucleoprotein U11/U12 subunit 25)
- SPATS2L (spermatogenesis associated serine rich 2 like)
- SPP1 (secreted phosphoprotein 1)
- STIP1 (stress induced phosphoprotein 1)
- TIMELESS (timeless circadian regulator)
- TK1 (thymidine kinase 1)
- TUBA4A (tubulin alpha 4a)
- TUBG1 (tubulin gamma 1)
- YARS1 (tyrosyl-tRNA synthetase 1)
- ZWINT (ZW10 interacting kinetochore protein)
